# BDKRB2 knockdown 96h HCC515

Organism: Homo sapiens
Source: Enrichr library L1000 Kinase and GPCR Perturbations
Set type: genes differentially expressed after knockdown, knockout, mutation or overexpression of the named gene
Resource: https://clue.io/

Up-regulated or higher (300):
AAGAB, ABCA12, ABCB6, ABCC6, ACACA, ACKR2, ACTL7B, ADAM3A, ADISSP, ADRA2C, AGFG2, AIFM1, ALDOA, ANKLE2, ANKRD6, ANXA2P1, AP5S1, ARAF, ATF6B, ATP12A, ATP5PD, ATPAF2, B3GNT1, BAGE, BBX,
C14ORF56, C2orf42, CA5A, CADM4, CBX7, CCDC57, CCL22, CCS, CCT8L2, CDC14B, CEP131, CFAP298, CFAP410, CHRNB2, CITED1, CLCA2, CLOCK, CLXN, CNGB3, CRHR2, CROCC, CRYBA4, CRYGC, CSNK1G1, CYB561D2,
CYBC1, CYLC2, CYRIB, CYTH3, DCAF11, DEF8, DIP2A, DIRAS3, DLL3, DMRT1, DNAI1, DNAI7, DNAJC24, DNM3, DOCK5, DPM3, DRICH1, DTX3, EBP, EEF1AKMT2, EFHC1, ELAVL2, ELK1, EMD, EML3,
EPHB6, EPPIN, ERC2-IT1, ESD, ESPN, EXTL1, FAM106A, FAM182B, FAM53B, FDXR, FLG, FSCN2, GABRG2, GABRR2, GALR2, GET3, GIT1, GJA8, GOLIM4, GPR143, GPR45, GPRIN2, GRAMD1C, GSK3A, GUCY1A2,
HCAR3, HEATR1, HHLA2, HIGD1B, HLA-DOA, HLCS, HNRNPA3, HNRNPAB, HOXB5, HOXD9, HPS6, HRH2, HRH3, HS3ST1, HSBP1, HSPB1, ID2, ID2B, IGF2R, IL12RB1, IL36R, INHA, INTS15, IP6K1, ITSN1,
KEL, KHSRP, KIF1A, KIF25-AS1, KLHL18, KLK10, KLK13, KPNA3, KRT35, KRT85, LCE2B, LDLRAD4, LENEP, LEPROT, LGALS2, LHX6, LIAS, LIN37, LIPE, LOC100506571, LOC100506935, LOC57399, LUC7L3, MAGED1, MAIP1,
MAML1, MAMLD1, MAN2A2, MAP2K5, MAP4K1, MARK3, MAST2, ME1, MEPE, MFSD11, MFSD6, MGRN1, MIA2, MIIP, MMADHC, MRPS12, MRPS18B, MTA1, MVK, MXRA8, MZT2B, NADSYN1, NCLN, NCOA6, NDST1,
NEMP1, NPM1, NPR3, NSMF, NTRK3, NUP214, OBP2A, OGA, OR3A2, OSTM1, OXLD1, P2RX3, PAK1, PCNX2, PDIA5, PDK4, PEX12, PGP, PHKA1, PIEZO1, PIK3R3, PKM, PLA2G3, PLCB2, PNN,
PNPLA2, POLL, POU3F3, POU3F4, PPIF, PRF1, PRKRA, PRR11, PSMB4, PSMD4, PTGDR, RAE1, RANBP10, RAP1GAP, RARB, RASA4, RASGRP1, RASGRP2, RBL2, RBM22, RCL1, RHD, RPH3AL, RPL23AP32, RPP30,
RRM1, S1PR2, SEC22A, SELL, SGK2, SHCBP1L, SHMT1, SIGLEC8, SIRT5, SLC27A5, SLC30A10, SLC39A8, SLC7A11, SLC9A5, SLF2, SLIT1, SLIT3, SMG5, SMG6, SNAPC2, SNX24, SOCS5, SPTLC2, SRSF1, ST3GAL4,
ST3GAL5, SUN1, SYDE1, SYNE1, SYT12, SYT2, TACSTD2, TADA3, TAF7L, TBC1D12, TBC1D19, TBC1D8B, TBC1D9B, TBL1X, TCTN3, TEDAR, TGOLN2, TLX1, TMEM222, TMEM94, TMUB2, TRADD, TRAIP, TRGV5, TRIM58,
TSNAXIP1, TTC3, TUBA8, TUBG2, U2AF1, UBOX5, UBXN2B, UPK3A, USP19, VPS13C, WWP2, YIPF6, YJU2B, ZBTB20, ZCCHC14, ZCWPW1, ZFAND3, ZIC4, ZNF200, ZNF410, ZNF442, ZNF506, ZNF721, ZNF821, ZNF839

Down-regulated or lower (300):
OR2B2, SCN2B, DPEP1, H2AC4, CLDN11, EBF2, NTNG1, RRN3, DMD, NXF3, SUV39H2, NGRN, CD36, HSPA4, SOX14, FOXRED2, TPP2, RAD54L, RUNX1, SMIM2, RBBP9, CHRNB4, RNF17, IFNB1, IL33R,
CHST11, GSK3B, BRIX1, TMEM238L, KLHDC2, LRRC37A3, MYL4, LOC440792, MIP, TAAR3P, H3C1, PHTF1, KIF16B, OR7E19P, C9orf40, ADAMTS2, CHRND, ELMO1, RBM12B-AS1, SLC25A42, BOK, SYTL2, SLC6A2, RASA3, PHKG2,
HPGDS, ZNF549, PYY, HS6ST1, CFAP74, C21orf91, PCDHA2, MACO1, NDST3, TIMM23, PI4K2A, SS18, H4C8, ZBTB33, PSME3IP1, ACAP2, ZFR, TRIM33, GABRA2, XIAP, LLGL1, PSG6, ZNF335, C19orf53, RAB27B,
MACROH2A2, ABT1, CHMP5, SLC24A3, MOBP, KCNC3, RGS17, H2AC16, DLC1, OR2F2, RPS6, BTNL2, TEP1, BDKRB1, CEPT1, GGA2, NR6A1, IL1RAPL1, SLC25A40, ACO2, STK4, HAND2, SYCE1L, H1-5, PLCB3,
TNK2, B3GALT4, BMP8A, TAF6L, VAC14, PIK3R2, AOC2, KPNA1, HACD3, PCBD1, PADI4, TRIM46, DNMT1, SLC5A5, KLRB1, TDP2, SDC1, TPH1, LRTM1, CD3E, MYCN, CHRNA4, OLFM1, LAMA1, AANAT,
AP4E1, NOX3, PHLDA2, CUL1, RHBDL1, AKAP9, GTF2E2, EPHX3, PDE6G, LRIT1, SH2D3C, VPS45, H4C7, IKZF3, H2BC11, NDC80, FAM149B1, ZNF407, HBBP1, IFNA2, PDE6C, OGG1, NRDE2, DHX34, CDC42EP2,
SLC4A10, KRT38, DPH5, NOS2, H2BC7, MGC4859, TNNT2, RPS3, PRMT8, UST, SOX1, GPATCH4, KIF5A, TOP3A, LINC00574, PLA2R1, IER2, TACR3, PLTP, THBD, SAMSN1, TUBB1, SLC35E2B, ESPL1, SNHG20,
FAIM, VPS26C, UBE2L3, PCDHB11, ANXA4, L3MBTL1, PRLR, H2BC5, DPF3, ARSB, PRRX2, TRMT13, WDR55, CASQ1, HSPB6, MRPL35, GTF2F2, VENTXP1, PDE6D, TLE1, SCARF1, ABI1, SLC38A10, H6PD, EPB41,
PLAGL2, AMPD2, AKAP6, NLRP3, SIK3, MAPK8, POMGNT1, VASH2, RASA2, ITGB1, CBLN1, SLC13A4, COX17, MCM6, LDLR, ZBTB7C, OR2J2, TCP10L3, UMPS, SARS1, PXN, LLPH, CSHL1, GCM2, TEX12,
PAPOLB, FAM184A, C2CD2L, LOC100130741, KCNC2, PTBP2, OR2W1, TUB, PITPNM3, NUP54, CACNA1F, TTR, DSCC1, ZNF480, NEK1, TEX13B, TBX1, SNIP1, PSG4, PCDHGA9, CATR1, GDF15, USH2A, DENND5B, HES2,
SMIM7, SMG7-AS1, MOSPD3, NEUROD4, PLEKHH3, ZSCAN2, ZPR1P1, DELEC1, GMNN, NSL1, PTTG2, UCP1, ACSL4, ADGRL3, FGF8, WNT3, POLR1G, PHF24, EDEM3, RAB9BP1, SEC14L5, FGFR1, PEX10, NRCAM, SPIDR,
BTN2A3P, DOC2B, HIPK1, RFPL1, PRB3, GLRA3, PPY, PPP4R1, CAPN2, C3orf36, GZMA, DSC2, NSMCE4A, HNRNPD, H2BC6, ZKSCAN8, PAPPA2, TNNI2, ZNF674, GFI1B, PDE6H, TMED7, RAD21L1, RAP1GAP2, ELMO2
